# PSI-7976

Organism: Homo sapiens
Source: Enrichr library LINCS L1000 Chem Pert Consensus Sigs
Set type: genes differentially expressed after treatment with a drug or compound
Resource: https://maayanlab.cloud/sigcom-lincs/#/Download

Up-regulated or higher (244):
ACOT9, ACOX2, ACP6, ADAT1, ADD3, ADGRE1, ADH5, AFP, AK4, AKR1B10, AKR1C3, AKR7A2, ALDH18A1, ALDOC, ANXA1, AP1S2, APOBEC3A, APOBEC3B, APOBEC3C, ARPP19, ATF3, ATP5F1C, ATP6V0E2, BCAT1, BCL2A1,
BDH2, BEX3, BEX4, BLM, BMX, C5AR1, CAPRIN1, CASP10, CBX1, CCL4, CD59, CD69, CD83, CDH2, CEACAM6, CENPU, CHCHD2, CHEK1, CKAP4, CLEC2B, CLEC2D, CLIC3, CLU, COG5, COL1A2,
CSGALNACT1, CXADR, CXCL10, CXCL11, DAD1, DAZAP2, DCLRE1C, DDX21, DEFB1, DIAPH1, DIAPH2, DLK1, DMXL2, DNMT3B, DNTT, DPP8, DPYSL3, DUSP2, DVL3, EBP, EGR2, EGR3, EGR4, EHD4, EIF5,
EMP1, ENO1, ENO2, FABP7, FAR2, FBXL12, FCN1, FGF13, FGFR4, FGG, FN1, FOCAD, FOSB, FOXG1, FXYD2, FZD1, G3BP1, GABARAPL2, GALNT10, GAP43, GASK1B, GBP2, GDI2, GIMAP4, GIMAP6,
GINS2, GLDC, GLUL, GNAS, GPI, GPR65, GSTM3, HAUS4, HERC5, HK2, HLTF, HNMT, HSBP1, HSP90AA1, HSP90AB1, HSPA6, HSPA8, HSPD1, ID1, IFI44, IFI44L, IFIH1, IFIT1, IFITM1, IFITM3,
IKBKE, IL13RA2, INAVA, ITM2A, IVNS1ABP, KCNJ15, KDM3A, KIF14, KIF1B, KLF2, KLF4, KPNA6, KYNU, LAMP2, LAPTM4B, LRP2, LRP4, MARCKS, MARCKSL1, MCTP1, MGP, MMP8, MMRN1, MSX1, NAMPT,
NANOG, NCBP2, NCOR2, NES, NQO1, NR4A1, NRN1, NTRK2, OAS1, OAS2, OXA1L, P2RX4, P4HA1, PADI2, PAICS, PAK1, PDHA1, PEA15, PER1, PFKFB3, PFKP, PGAM1, PGAP3, PGD, PGK1,
PHACTR4, PIGA, PIK3CB, PKM, PLBD1, PLCG1, PLCXD1, PLEKHB1, PLIN2, PLP1, PMEPA1, PPP2CB, PRDX1, PRKCH, PRKCQ, PSMA6, PTTG1IP, QPRT, RAB5IF, RAC2, RALB, RFNG, RFWD3, RHOB, RNASE1,
RNF38, RPN2, RSAD2, S100A7, S100A9, SAP30, SAT1, SEC31A, SEC63, SIRT3, SLC25A3, SLC2A3, SMARCA2, SNX10, SOAT1, SPP1, STAT1, SV2A, TACC1, TAGLN2, TALDO1, TATDN2, TFDP2, TLR4, TM4SF1,
TNFSF10, TNIK, TRA2B, TREM1, TSPYL4, TUBB, TUBB2A, TXNDC9, UBAP2, UBE2C, UBE2D1, UCHL1, VPS35, WEE1, WWTR1, XRCC6, YWHAB, ZIC1, ZNF266

Down-regulated or lower (246):
AADAC, ABCA8, ACAT2, ACTG2, ADCY9, ADGRE5, ADGRL2, ADH1B, ADIRF, ADRB2, AGR2, AHNAK, AHNAK2, AKAP12, ALCAM, AMIGO2, ANGPT1, ANKRD10, AOX1, ARHGAP29, ASPN, ASS1, ATP5F1D, ATP5IF1, AXL,
BCAM, BCL2L1, BCL3, BLNK, BMP4, C1R, CA12, CA2, CAB39, CANT1, CAPN1, CARMIL1, CASP2, CCDC86, CCDC92, CCL11, CCL19, CCNG2, CD36, CDC20, CDKN2A, CFD, CFHR2, CHCHD7, CHL1,
CHST2, CILP, CLIC5, CLPTM1, COBL, CPS1, CRISPLD2, CST1, CST4, CSTA, CTBP2, CXCL1, CXCL13, CXCL5, DCN, DIPK1A, DPEP1, DPP4, DSG3, E2F2, ECI1, EEF1A2, EEF1D, EHD3, ELK3,
EMP2, ENPEP, ENPP2, EPHB2, EPPK1, FADS3, FMO3, FOXF1, FOXO1, FRZB, FST, FUT1, GAS1, GAS6, GATA2, GDF15, GNAI1, GOLPH3, GPX1, GRB14, GREM1, HES1, HMG20B, HNRNPL, HOOK2,
HOXB6, HOXC10, HOXC6, HSD11B1, IGFBP2, IGFBP4, IKZF1, INSR, IRS1, IRS2, ITGA3, ITGA6, ITGB1BP1, ITGB4, ITM2C, JUP, KCND3, KLF5, KLK10, KLK11, KLK2, KLK3, KLK6, KRT14, KRT17,
KRT19, KRT8, LCN2, LEPR, LGALS3, LGR5, LPAR1, LSM5, LUM, LXN, LYZ, MAOA, MAPKAPK2, MBOAT7, MLPH, MME, MMP9, MRPS2, MSLN, MSMB, MT1E, MUC2, MUC5B, MYBL1, MYBPC1,
MYLK, MYRF, NAT1, NECTIN3, NEO1, NID2, NME3, NNMT, NPIPB3, NR2F1, NR2F2, NXN, OPN3, OSBPL10, OSBPL3, OVGP1, P2RY14, PAEP, PAGE4, PALLD, PCCA, PID1, PLA2G2A, PLAT, PLAU,
PLCL2, PLPP1, POU2AF1, PRDX2, PRKAR2B, PRKCZ, PSD3, PTGDS, PTS, PYCARD, RAB40B, RABAC1, RAD23A, RAMP1, RARRES1, RARRES2, RBM34, REG1A, REG3A, RET, RETREG1, RGS10, RGS13, RPS4Y1, RRBP1,
S100P, SCNN1A, SDC1, SEMA3F, SERPINB5, SERPINB6, SERPINB7, SERPINB9, SERPINF1, SGCE, SGPL1, SINHCAF, SLC30A1, SLC39A8, SNAI2, SPON1, SPON2, SST, STIMATE, STK10, STUB1, SYBU, TAGLN, TBC1D9, TCN1,
TFF1, TFF3, THY1, TIMM9, TIMP1, TMEM100, TMEM176B, TMPRSS3, TMT1A, TNS3, TPM2, TPPP3, TRAPPC3, TRPM4, TSPAN12, UBE2S, UGCG, UPK1B, UPK3B, VAMP1, ZBED2
